Organism: Homo sapiens
Source: Harmonizome dataset CM4AI KOLF21J CRISPRi Gene Perturbation Atlas
Set type: gene perturbation
Association: gene-gene perturbation associations by differential expression of gene A following perturbation of gene B
Measurement: gene expression by RNA-seq

Increased expression (212):
RAET1E, ROBO4, OR51A7, CELA3B, ZNF467, TM4SF20, SIRPB1, AADACL4, PAX4, OLIG1, CDH5, UCN, NRN1, COX4I2, TMPRSS11F, HLF, HRH4, SOX1, SRMS, NAPSA, CEMP1, SULT1A4, MT1HL1, HBM, TREML1,
IL2RA, CPLX4, CPLX3, SP5, HMX3, ACY3, ABCA4, MUC22, RFX6, DIRAS2, GYPB, TAL2, TNIP3, PECAM1, HCRTR2, POSTN, TDRD9, OCM2, HES2, RAET1G, ADAMTSL4-AS2, TMPRSS6, ADRB1, OR52K2, TMEM40,
CYP4F2, TAF1L, GATA6, LEKR1, CLEC6A, KRT80, PAN3, C8orf90, CIMAP1D, H4C14, CPHXL2, STYXL2, SQOR, GBP4, ST6GALNAC1, MYH6, NDP, SDR16C5, GZMA, IL4, CYP3A4, ZC3H11C, MAGEB4, DMP1, IL12RB1,
IZUMO4, CPNE6, OR2L2, CCR4, DLK2, IL16, GPR85, ZAR1L, PGA4, C6, LRRC3C, BARX2, CELA2A, TBX20, UBQLNL, FCN1, ZMYND12, THBD, DMTN, GPR142, ASTL, AGR2, HEMGN, LENEP, MAPK11,
ALOX5AP, HTR1B, CHRM1, UBD, OR11G2, MAGED4B, SEC14L3, COMP, ADGRA1, CST4, HHATL, WFDC8, ADAM2, C18orf63, CNTF, NPHS2, SHOX2, LRRC46, ENDOU, PCDHGA4, TRIM29, PHOSPHO1, ISLR, SMYD1, AQP1,
SULT1C3, PIK3R6, GAS2L2, GCSAML, LMX1A, KCNC2, CLEC18B, IL17F, NLRP6, SCG2, GOLGA8T, PRG2, ART1, GALP, RBP3, ITGAL, SNAI2, CYP4A22, GPR150, PLA2G1B, IL33, A1CF, FCAR, XCR1, IFITM10,
GRAP2, ANGPTL5, RAB6C, TUBAL3, MMP12, KCNK16, RGS8, NKIRAS2, ZNF652, KBTBD12, SLC46A1, IGFBP6, SMIM17, C17orf114, ALKAL1, CFAP47, RUNX3, SFRP4, CES3, SGK2, C19orf38, CATSPERD, RDH16, C1orf146, AKAP11,
URM1, ETF1, CRYBG1, NRG1, SHC3, TENM2, THEM4, AKR1C1, STAR, RBM27, CACNG8, MOSPD1, OR52A1, FBXO39, GSTT2B, CRTC2, EOLA1, SMYD3, DYNC1I1, H3C13, GPR12, PABPC5, TRIM65, ARHGEF7, ATP5PD,
MRPL9, RBM46, ETV1, HECA, PELP1, GPANK1, TTC27, PTP4A2, TAF2, AP3D1, OGT, ATG7

Decreased expression (93):
SOWAHB, NOX1, VIT, SMIM47, MEP1B, P2RY6, HCRTR1, TBC1D26, MEI1, SCNN1G, PSORS1C1, BIN2, TMEM45B, CA8, SLC39A5, PPP1R3C, SSX1, PTGDR2, PDE1B, TREX2, STAP1, INSM1, ORM2, ABHD15, BNC1,
KLK4, KCNN4, ZNF25, SERPINA5, SCG5, COMMD10, GLDN, RPUSD2, MRPL44, WDR53, LRRCC1, PNMA8B, LGALS9, ERH, SIK1, RBM28, DEGS2, ELOA, SIAH1, TRNAU1AP, AKIRIN2, VDAC1, GSTP1, TSPAN31, PRMT1,
RBPMS, COX14, NUP155, ZFYVE28, CAVIN3, C11orf98, FTH1, SELENOF, SLC35F3, HSPA1L, EBF3, HNRNPK, ENHO, PIGU, RUVBL1, PCSK7, CCDC170, MMS19, HMSD, CRACDL, GSTM2, TLE6, LSM4, MRPL15, MAMDC2,
NPM1, PSME2, EMC2, SIRT7, AVPI1, EPCAM, IFI16, LMNTD1, S100Z, EXOSC3, CBR3, VPS16, SAPCD2, FIGN, ANKMY2, ADH5, NUAK1, TMBIM6

Gene set: TCF20
transcription factor 20 (AR1). This gene encodes a transcription factor that recognizes the platelet-derived growth factor-responsive element in the matrix metalloproteinase 3 promoter. The encoded protein is thought to be a transcriptional coactivator, enhancing the activity of transcription factors such as JUN and SP1. Alternative splicing results in multiple transcript variants. [provided by RefSeq, Jul 2013] (NCBI Entrez Gene Database, 6942)
